# Bexarotene_NCI-H460

Organism: Homo sapiens
Source: Harmonizome dataset Tahoe Therapeutics Tahoe 100M Perturbation Atlas
Set type: drug perturbation
Association: gene-drug perturbation associations by differential expression of gene following drug perturbation
Measurement: gene expression by RNA-seq

Bexarotene perturbation in NCI-H460 cell line (Tahoe Therapeutics)

Increased expression (100):
- EFNA5 (ephrin A5)
- DCBLD2 (discoidin, CUB and LCCL domain containing 2)
- GBE1 (1,4-alpha-glucan branching enzyme 1)
- IGFBP3 (insulin like growth factor binding protein 3)
- TFPI (tissue factor pathway inhibitor)
- PSD3 (pleckstrin and Sec7 domain containing 3)
- LIMCH1 (LIM and calponin homology domains 1)
- DST (dystonin)
- FLNB (filamin B)
- FNDC3B (fibronectin type III domain containing 3B)
- PM20D1 (peptidase M20 domain containing 1)
- GPRC5A (G protein-coupled receptor class C group 5 member A)
- COL8A1 (collagen type VIII alpha 1 chain)
- PLEKHA5 (pleckstrin homology domain containing A5)
- SRGAP1 (SLIT-ROBO Rho GTPase activating protein 1)
- VMP1 (vacuole membrane protein 1)
- HERC4 (HECT and RLD domain containing E3 ubiquitin protein ligase 4)
- CRIM1 (cysteine rich transmembrane BMP regulator 1)
- MCL1 (MCL1 apoptosis regulator, BCL2 family member)
- MARCHF1 (membrane associated ring-CH-type finger 1)
- FAM13A (family with sequence similarity 13 member A)
- PDE4D (phosphodiesterase 4D)
- GPRIN3 (GPRIN family member 3)
- UTY (ubiquitously transcribed tetratricopeptide repeat containing, Y-linked)
- MDM2 (MDM2 proto-oncogene)
- TBC1D8 (TBC1 domain family member 8)
- AGFG1 (ArfGAP with FG repeats 1)
- PPFIBP1 (PPFIB scaffold protein 1)
- BMP6 (bone morphogenetic protein 6)
- EPB41L3 (erythrocyte membrane protein band 4.1 like 3)
- AP1S3 (adaptor related protein complex 1 subunit sigma 3)
- GRAMD1B (GRAM domain containing 1B)
- DOCK5 (dedicator of cytokinesis 5)
- ZBTB38 (zinc finger and BTB domain containing 38)
- PRELID2 (PRELI domain containing 2)
- NRG1 (neuregulin 1)
- GPC6 (glypican 6)
- RARB (retinoic acid receptor beta)
- OGA (O-GlcNAcase)
- IMMP2L (inner mitochondrial membrane peptidase subunit 2)
- PTEN (phosphatase and tensin homolog)
- HIF1A (hypoxia inducible factor 1 subunit alpha)
- ARHGAP5 (Rho GTPase activating protein 5)
- ARHGAP29 (Rho GTPase activating protein 29)
- ACSL3 (acyl-CoA synthetase long chain family member 3)
- USP34 (ubiquitin specific peptidase 34)
- MFF (mitochondrial fission factor)
- NBAS (NBAS subunit of NRZ tethering complex)
- FNIP1 (folliculin interacting protein 1)
- LAMC1 (laminin subunit gamma 1)
- PHLDA1 (pleckstrin homology like domain family A member 1)
- HIVEP2 (HIVEP zinc finger 2)
- RNF145 (ring finger protein 145)
- CD46 (CD46 molecule)
- BCAR3 (BCAR3 adaptor protein, NSP family member)
- KYNU (kynureninase)
- VCL (vinculin)
- WDFY2 (WD repeat and FYVE domain containing 2)
- MGAT5 (alpha-1,6-mannosylglycoprotein 6-beta-N-acetylglucosaminyltransferase)
- FAM107B (family with sequence similarity 107 member B)
- RAD51B (RAD51 paralog B)
- ITGB5 (integrin subunit beta 5)
- MON2 (MON2 regulator of endosome-to-Golgi trafficking)
- RTN4 (reticulon 4)
- NRIP1 (nuclear receptor interacting protein 1)
- MMAB (metabolism of cobalamin associated B)
- CSNK1A1 (casein kinase 1 alpha 1)
- TAF15 (TATA-box binding protein associated factor 15)
- AVL9 (AVL9 cell migration associated)
- METTL15 (methyltransferase 15, mitochondrial 12S rRNA N4-cytidine)
- AKAP12 (A-kinase anchoring protein 12)
- ANKRD12 (ankyrin repeat domain 12)
- PBX1 (PBX homeobox 1)
- APLP2 (amyloid beta precursor like protein 2)
- UBA6 (ubiquitin like modifier activating enzyme 6)
- TGFBR1 (transforming growth factor beta receptor 1)
- PJA2 (praja ring finger ubiquitin ligase 2)
- NHSL1 (NHS like 1)
- NGLY1 (N-glycanase 1)
- ZFC3H1 (zinc finger C3H1-type containing)
- ZNF292 (zinc finger protein 292)
- TMTC2 (transmembrane O-mannosyltransferase targeting cadherins 2)
- ZSWIM6 (zinc finger SWIM-type containing 6)
- MYCBP2 (MYC binding protein 2)
- COL4A6 (collagen type IV alpha 6 chain)
- DHRS3 (dehydrogenase/reductase 3)
- HSD17B12 (hydroxysteroid 17-beta dehydrogenase 12)
- ANKRD36 (ankyrin repeat domain 36)
- AKAP13 (A-kinase anchoring protein 13)
- GPAT3 (glycerol-3-phosphate acyltransferase 3)
- YEATS2 (YEATS domain containing 2)
- FAM219A (family with sequence similarity 219 member A)
- CDC73 (cell division cycle 73)
- SDK1 (sidekick cell adhesion molecule 1)
- CREB5 (cAMP responsive element binding protein 5)
- SEMA3C (semaphorin 3C)
- MCTP1 (multiple C2 and transmembrane domain containing 1)
- MOSMO (modulator of smoothened)
- THSD4 (thrombospondin type 1 domain containing 4)
- ERRFI1 (ERBB receptor feedback inhibitor 1)

Decreased expression (100):
CYP1B1, GAPDH, FN1, CD55, DPP10, TMSB10, VIM, HSP90B1, GDA, TPT1, PTMA, FTL, SPOCK1, RPLP1, SMYD3, HSPA5, PCBP3, RASSF8, RPS6, PDE10A, COL5A2, HSP90AA1, RPL26, RPS3, PDLIM5,
B2M, RPL31, DGKD, SOX4, PDE3A, ADAMTS6, SLC7A11, BASP1, S100A6, SLC7A2, RPL37A, ADGRD1, RPL35A, RPLP0, RPS19, TENM3, GNAS, RPS12, RPL12, ADARB2, RPS8, NAMPT, CTNND2, RPS24, CD109,
EZR, RPS27A, CTSL, IGF1R, RPL37, AUTS2, HLA-B, TBXT, RPL19, AGTPBP1, PALLD, RPLP2, RPL23, EIF4A1, P3H2, S100A10, AKR1C1, ZC3HAV1, PTGR1, PRKN, LMNA, NUCKS1, RPL9, LOC112694756, RPL36A,
CDH11, RPL38, RPS4X, RPL13A, RPL11, RPS29, SLC39A8, HLA-A, ASPH, RPS27, CDH13, NAP1L1, RPL36, RPS23, IER3, NALF1, FTH1, YBX3, AGAP1, RPL34, RPS16, EIF1, RACK1, ENO1, RPL7A
